Organism: Homo sapiens
Source: Harmonizome dataset LINCS L1000 CMAP CRISPR Knockout Consensus Signatures
Set type: gene perturbation
Association: gene-gene associations by differential expression of gene A following perturbation of gene B
Measurement: gene expression by L1000 assay

Increased expression (250):
NRN1, MAOA, FIS1, HBB, HOXC6, IGFBP5, FABP1, PLK1, BPHL, PRAME, CASP7, IGFBP2, LTB, PPARG, ITGAE, FGFR1, SLC6A8, SPARC, NCAPD3, RETREG1, A2M, SLC35A3, MYBL2, HNRNPA3, CDC45,
HOMER2, ATAD2, SUCLG2, NID1, L1CAM, NPY1R, LMO3, SCD5, LYZ, SLC26A2, HLA-DQA1, LIG1, SYNGR3, DHFR, LRRFIP1, FAM13A, PLN, MCAM, KRT20, NR2F2, HELLS, MELK, LRIG1, LIMCH1, RGS5,
MAB21L2, ARG2, ASF1B, TPM2, NFIB, OPHN1, GRB14, SOX11, ADAT1, CCNE2, GTSE1, TNC, ANKS1B, NUCKS1, THYN1, AFF1, SLC2A4RG, RPS6KA5, GNAS, SELENOP, ADH1B, DNAJA3, DMBT1, SHCBP1, BARD1,
ECI2, NPTX2, ARNT2, CFI, SELENOW, GPA33, KIFC1, CNPY3, HYOU1, IMPDH2, VIM, SLC12A2, PCK1, KIF20A, CRIP2, SPC25, DDR2, MCM2, COL4A2, C7, SMC2, DLGAP5, PRPF4, KIF15, NEMP1,
RUVBL1, ADGRG6, SVIL, CENPE, PTCH1, CALD1, MTHFD1, CDKN1C, ADGRE5, LRP4, OIP5, RNF130, CD40, TFDP1, ASPM, CENPF, DEK, ESPL1, BCL11B, TACC3, PIMREG, RPS6KA1, ICMT, PAIP2B, PSIP1,
CIRBP, BANK1, ESR1, LOXL2, MTUS1, MUC2, PBX1, UBR7, BIRC5, MAL, TROAP, NCAPG2, HADHA, ADAMTS1, REEP1, CYP1A2, FANCG, GTF3A, SREBF1, TPX2, IARS2, PECR, CLCA1, DIRAS3, MYH11,
CBX5, CYP26A1, RNF144A, ARHGAP29, MCM10, FANCI, ZHX2, GRHPR, ZBTB18, FAM171A1, HEY2, FABP6, PCLO, GINS1, CYP2B6, PBK, ADH1C, MYL6B, ATP5MC2, MYL9, POGLUT1, OLFM4, UGT2B17, TMEM204, SV2A,
MARCO, E2F8, CRIP1, ENPP2, ATRX, RBM3, CFTR, DGLUCY, NCAPH, RLN1, PIK3C2B, ADCY1, ERGIC2, ID1, TNS1, RAD54B, KIF18A, TMEM255A, MSX1, PHF20, NHS, ITGB3, NUP85, EXO1, CSGALNACT1,
TACC1, ACKR3, PPP1R1A, PLA2G12A, FN1, PLCB4, SRP9, CBX3, CCNF, HSP90AA1, KIF23, ITM2C, CAMTA1, TRMT5, RDX, SIVA1, GRAMD1C, THOC2, NNMT, IFI16, PARP2, FKBP5, SERINC5, GTF2H2B, RNASEH2A,
HMGB1, TMEM63A, MYH10, SARAF, ORC1, MTA1, HMGN2, SYNE2, LGALS13, RAB20, SOX17, DPYSL3, PLP2, VANGL1, VWF, TMBIM6, RCN2, DDX46, DHTKD1, GINS4, SYBU, ERGIC3, DEGS1, XRCC5, BRCA1

Decreased expression (248):
CHAC1, LTF, SERPINB2, LCN2, CSTA, KRT14, TM4SF1, PDZK1IP1, CCL20, IER5, S100A9, ASS1, KRT19, CXCL2, ADO, KRT15, H2BC12, H2BC5, DSP, IL1RN, HS2ST1, DUSP5, SFN, S100A8, HK1,
CSRP3, IFI27, CX3CR1, TACSTD2, CLDN10, GJA1, S100P, STC2, PLAU, FABP5, CHI3L1, KRT5, PI3, JUNB, CRABP2, QPCT, DUSP2, KRT7, KRT23, HSPA1A, KRT6A, CDKN1A, SPINK1, HOPX, SFRP4,
PPP1R15A, ACOT9, NAMPT, AGT, CPA3, CXCL3, AKR1B10, HSPA2, ASNS, PTN, AKR1B1, TYMP, SLC1A3, CRISP3, AKR1C2, KLK11, EGR2, MMP7, TRIB2, CXCL8, LAMB3, FGB, TPSAB1, RALB, GPM6B,
SCG5, RAB9A, MXRA5, G0S2, KLK10, SPATS2L, S100A11, AZGP1, SOX9, GADD45A, HERC6, BIK, PERP, TSPO, KLF10, FTH1, MRPS30, PLK2, HMGCS1, LYN, CHIC2, CRYAB, TCN1, MLPH, CA12,
S100A14, HERPUD1, CFB, CYP1B1, KRT16, FGG, PLBD1, DACT1, HPGDS, FABP7, INPP4B, NAV3, GABRP, AHNAK2, HDAC9, S100A7, TRIM29, CD69, AKR7A2, BTF3P11, SERPINE2, ATF3, ANXA1, CHST2, PKP1,
RELB, BBOX1, SLC7A1, NRCAM, BASP1, SLC7A5, MICAL2, ZC3H12A, H2BC9, PAEP, LYPD3, DCN, CALB1, PRSS23, KYNU, C1S, DDAH1, SLC3A2, DKK1, KLK6, COL5A2, XYLT1, IFI6, AKR1C3, DHRS2,
UBE2L6, CEBPG, GM2A, CRCT1, MX1, NFKB2, PPL, SAT1, SERPINA1, GALNT1, STK10, IFIT1, TPST2, SNAI2, RHOBTB3, COL11A1, H2AC6, ITGAM, MAP1LC3B, CTSD, PLXNC1, TUFT1, ANGPT1, ADARB1, FOSL2,
SLC38A1, REEP5, NUAK1, TIPARP, PHLDA2, NOTCH2, INHBA, VAMP8, SLC2A6, PTK2B, RTP4, UGDH, RABAC1, TP53I3, TUBA4A, AOC1, MMP19, DNAJC12, RAP2B, MFAP3L, IRF7, IFRD1, SIK1, KRT17, ID4,
MRPS2, DDIT3, MPC2, H1-2, IL1B, RALA, INHBB, RNF19B, ANKRD27, CSTB, XIC, RRAGD, AK1, NEAT1, SERPINB5, CHST15, INAVA, GSR, EMP1, IRF9, GBP2, MOSPD1, SLC7A11, SQLE, MLLT11,
PPP4R1, GFAP, ANK2, SPRR2B, KRT6B, ALOX5AP, ENC1, ARHGEF12, TCTA, UBE3C, PITX3, MAFF, SULT1C2, CDC42EP3, GPX2, KRAS, GBA1LP, PPP1CA, AFTPH, BTG1, NPC1, DSG3, MAP7

Set: HTR3A
5-hydroxytryptamine (serotonin) receptor 3A, ionotropic. The product of this gene belongs to the ligand-gated ion channel receptor superfamily. This gene encodes subunit A of the type 3 receptor for 5-hydroxytryptamine (serotonin), a biogenic hormone that functions as a neurotransmitter, a hormone, and a mitogen. This receptor causes fast, depolarizing responses in neurons after activation. It appears that the heteromeric combination of A and B subunits is necessary to provide the full functional features of this receptor, since either subunit alone results in receptors with very low conductance and response amplitude. Alternatively spliced transcript variants encoding different isoforms have been identified. [provided by RefSeq, Jul 2008] (NCBI Entrez Gene Database, 3359)
Link: https://ncbi.nlm.nih.gov/gene/3359
